Gene list: Pioglitazone_SW 900
Species: Homo sapiens
Database: Harmonizome dataset Tahoe Therapeutics Tahoe 100M Perturbation Atlas
Description: Pioglitazone perturbation in SW 900 cell line (Tahoe Therapeutics)
Set type: drug perturbation
Association: gene-drug perturbation associations by differential expression of gene following drug perturbation
Measurement: gene expression by RNA-seq

Increased expression (100):
CXCL8, HSP90B1, RBPJ, HIF1A, RNF145, ERO1A, CANX, SOD2, NAMPT, OGA, HNRNPU, FAM13A, CD109, PRRC2C, HIVEP2, SEC23A, PLOD2, RICTOR, SUCO, NDRG1, SPTBN1, WAC, APLP2, TFG, ARRDC3,
HSPA5, NPM1, HELZ, NEK7, NUP58, FHIP1A, RAB8B, ZNF292, TFPI2, NAP1L1, EGLN1, TENT2, GPRC5A, EEF2, KMT2E, ETNK1, POLR2A, RAB6A, MAP3K2, TXNIP, MARCHF6, WDR45B, RAB18, HNRNPH1, CRIM1,
MYO1B, HUWE1, ADAM9, XPO1, P4HA1, MAP4K4, FAT1, HNRNPA2B1, EPS8, PPP2R2A, AFTPH, COG5, COPA, MTR, KDM6A, VEGFA, HNRNPH3, UBA6, GOLT1B, CDC73, SMAD3, CUL3, YME1L1, MIS18BP1, RAB1A,
FAM168B, PUM2, USP3, GPBP1, UGCG, DSCAM, TRAM1, SUPT5H, LCORL, CTNND1, GFPT1, BIRC6, ELL2, SF3B1, PFKFB3, ESYT2, LAMC1, GOLGA4, SFXN1, HILPDA, COLEC11, HNRNPA1, RYBP, EIF4B, TPD52

Decreased expression (100):
- NRG1 (neuregulin 1)
- FN1 (fibronectin 1)
- PTGS2 (prostaglandin-endoperoxide synthase 2)
- HMGA2 (high mobility group AT-hook 2)
- CYP1B1 (cytochrome P450 family 1 subfamily B member 1)
- ASPH (aspartate beta-hydroxylase)
- GLIS3 (GLIS family zinc finger 3)
- SYT1 (synaptotagmin 1)
- EFNA5 (ephrin A5)
- EXT1 (exostosin glycosyltransferase 1)
- TMSB10 (thymosin beta 10)
- GAPDH (glyceraldehyde-3-phosphate dehydrogenase)
- SQSTM1 (sequestosome 1)
- TMEM156 (transmembrane protein 156)
- IFI27 (interferon alpha inducible protein 27)
- RAI14 (retinoic acid induced 14)
- PTMA (prothymosin alpha)
- VCL (vinculin)
- HLA-B (major histocompatibility complex, class I, B)
- KCNQ5 (potassium voltage-gated channel subfamily Q member 5)
- ITGA1 (integrin subunit alpha 1)
- TMSB4X (thymosin beta 4 X-linked)
- HSP90AA1 (heat shock protein 90 alpha family class A member 1)
- PDE4D (phosphodiesterase 4D)
- S100A6 (S100 calcium binding protein A6)
- ZBTB20 (zinc finger and BTB domain containing 20)
- DCBLD2 (discoidin, CUB and LCCL domain containing 2)
- PLCB1 (phospholipase C beta 1)
- ITGA2 (integrin subunit alpha 2)
- CDH11 (cadherin 11)
- NRP1 (neuropilin 1)
- ETV1 (ETS variant transcription factor 1)
- MAML2 (mastermind like transcriptional coactivator 2)
- ACTG1 (actin gamma 1)
- LOC102724023 (glutamine amidotransferase class 1 domain containing 3B)
- IFI16 (interferon gamma inducible protein 16)
- SOX4 (SRY-box transcription factor 4)
- NTN4 (netrin 4)
- RNF213 (ring finger protein 213)
- DNAH5 (dynein axonemal heavy chain 5)
- TNS3 (tensin 3)
- HIPK2 (homeodomain interacting protein kinase 2)
- TAS2R14 (taste 2 receptor member 14)
- PLIN2 (perilipin 2)
- TSC22D1 (TSC22 domain family member 1)
- MBD5 (methyl-CpG binding domain protein 5)
- FOXP1 (forkhead box P1)
- ZFP36L1 (ZFP36 like 1 zinc finger CCCH-type)
- NHS (NHS actin remodeling regulator)
- ATP1B1 (ATPase Na+/K+ transporting subunit beta 1)
- OSMR (oncostatin M receptor)
- KLHL5 (kelch like family member 5)
- LRMDA (leucine rich melanocyte differentiation associated)
- TFPI (tissue factor pathway inhibitor)
- STAT1 (signal transducer and activator of transcription 1)
- POTEF (POTE ankyrin domain family member F)
- ETV6 (ETS variant transcription factor 6)
- EGR1 (early growth response 1)
- PHLDA1 (pleckstrin homology like domain family A member 1)
- ZMYND8 (zinc finger MYND-type containing 8)
- BICD1 (BICD cargo adaptor 1)
- MAP1B (microtubule associated protein 1B)
- MX2 (MX dynamin like GTPase 2)
- ZC3HAV1 (zinc finger CCCH-type containing, antiviral 1)
- SLC35F3 (solute carrier family 35 member F3)
- RANBP17 (RAN binding protein 17)
- DST (dystonin)
- RASAL2 (RAS protein activator like 2)
- FTL (ferritin light chain)
- EXOC4 (exocyst complex component 4)
- AEBP2 (AE binding protein 2)
- HPCAL1 (hippocalcin like 1)
- IFI6 (interferon alpha inducible protein 6)
- GPC6 (glypican 6)
- BABAM2 (BRISC and BRCA1 A complex member 2)
- SLC38A2 (solute carrier family 38 member 2)
- TTC28 (tetratricopeptide repeat domain 28)
- FTH1 (ferritin heavy chain 1)
- NCOA7 (nuclear receptor coactivator 7)
- ENO2 (enolase 2)
- RBM47 (RNA binding motif protein 47)
- PRKCA (protein kinase C alpha)
- RAD51B (RAD51 paralog B)
- BPTF (bromodomain PHD finger transcription factor)
- RPL35A (ribosomal protein L35a)
- INTS6 (integrator complex subunit 6)
- GLUL (glutamate-ammonia ligase)
- PRH1 (proline rich protein HaeIII subfamily 1)
- SP100 (SP100 nuclear body protein)
- MRPS6 (mitochondrial ribosomal protein S6)
- PARP14 (poly(ADP-ribose) polymerase family member 14)
- TMEM131 (transmembrane protein 131)
- IER3 (immediate early response 3)
- RUNX2 (RUNX family transcription factor 2)
- TBC1D22A (TBC1 domain family member 22A)
- LY6E (lymphocyte antigen 6 family member E)
- SSH1 (slingshot protein phosphatase 1)
- IMMP2L (inner mitochondrial membrane peptidase subunit 2)
- SEMA3A (semaphorin 3A)
- RIGI (RNA sensor RIG-I)
